# memantine-4017

Organism: Homo sapiens
Source: Harmonizome dataset CMAP Signatures of Differentially Expressed Genes for Small Molecules
Set type: small molecule perturbation
Association: gene-small molecule associations by differential expression of gene following small molecule perturbation
Measurement: gene expression by microarray

Increased expression (100):
ACVR1B ADCY9 ANP32A-IT1 AP1S1 AP2A2 APOE ATP2B4 BAGE BBOX1 BEND5 BTN3A2 C1orf54 CACFD1 CALCR CASP8 CBFA2T2 CCDC186 CDC42 CDKAL1 CHM CHST5 CNTFR COBLL1 CPAP CREBZF
CST4 DHRS12 DNAJB9 DOCK10 DPF3 E2F1 ENPP2 ENTPD4 ENTPD7 EPHA5 ERG28 FAM149B1 FRY FZR1 GP6 GRIK2 HERPUD1 HSP90B1 IFT70A IL12A IL18R1 IL6 IRX4 LMX1B LRCH1
LRP4 LRRN2 MEAK7 MEF2D MIOS MRPS18C NEIL1 NNMT PAPOLG PAX4 PDPR PECAM1 PLCD1 PPARD PRKCE PRKCI PSG9 PTBP3 PTGS2 RABGAP1 RASAL2 RFX2 RGS12 RGS5 RRN3P1
RTF1 RUNX1 RXRB SCD SEC24A SLC25A37 SLC2A1 SNCG SOS2 SPOCK2 SYCP2 TGFA TOP3B TPM3 TPP1 TUT4 UPB1 WNK1 XYLB ZNF155 ZNF24 ZNF473 ZNF573 ZNF639 ZNF75D

Decreased expression (95):
ADGRE2, ADTRP, ARHGAP10, ARPIN, B3GALT4, B9D2, BTF3P11, C1orf21, CABIN1, CCDC85C, CCT6B, CHI3L2, CHST10, CIDEB, CLUHP3, CNGB3, CRLF1, CYB5R2, CYP2J2, DCUN1D2, DDX54, DLK2, DLL3, DRC4, ELSPBP1,
EPN1, ERO1B, FBXL15, FBXL7, FGF3, FLT4, FRMPD1, GABRA2, GNL3LP1, GPR21, GPR85, GRAMD1C, GREB1L, GRM4, H2AC13, H2AC14, HERC3, HIVEP3, IGLL1, IL12RB1, IL2, IRF2BP1, KDM8, KIAA0319L, KYAT1,
LAMC3, LATS1, LRRTM2, LY6D, MICAL1, MLYCD, MMP3, MNMIP1, NAA80, NPM3, NT5M, NTSR1, OVGP1, PARP8, PDE6C, PICK1, PLEKHG6, PMFBP1, POLL, POM121, PRB3, PSORS1C1, RFPL1S, RNF125, RPH3AL,
RPRM, SAYSD1, SCG2, SCUBE3, SLAMF7, SLC22A14, SLC6A9, SLC7A9, STAB2, STARD5, TAB1, TPCN1, TSNAXIP1, TTLL1, USB1, VGLL3, WFDC2, ZNF276, ZNF528, ZNF747
